CI-994 Hippocampus 30mg-kg GSE53794
Mus musculus, Enrichr library RNA-Seq Disease Gene and Drug Signatures from GEO

Study: GSE53794
Set type: genes differentially expressed between conditions of a GEO RNA-seq study
Resource: http://www.ncbi.nlm.nih.gov/geo/

Up-regulated or higher (498):
2900026A02Rik, Vxn, Armh4, 4833420G17Rik, 4833439L19Rik, Insyn1, Stum, Abat, Abca2, Abcc5, Abhd2, AC149090, AC152063, Acbd5, Ace, Acot7, Acox1, Actr1b, Adam11, Adam15, Adarb1, Adgrb1, Adrm1, Agtpbp1, Ahcyl2,
Ak5, Akap13, Aldoc, Anapc5, Ank2, Ankrd11, Ankrd13b, Ankrd13c, Ankrd52, Anln, Ano6, Ap3b2, Ap3m2, Apba1, Apba2, Apbb1, Apc, App, Arc, Arglu1, Arhgap21, Arhgap33, Arhgap44, Arhgef25, Arhgef28,
Arhgef4, Arhgef9, Arl8a, Armcx3, Arrb1, Atp11a, Atp11b, Atp13a2, Atp2c1, Atp6v0b, Brd2, Brsk1, Bsg, C4b, Cracd, Ca4, Cab39l, Cacna1g, Cadm1, Cadm3, Caln1, Camta1, Capn5, Cbarp, Ccdc93,
Ccnd2, Ccnl2, Ccp110, Cdc37l1, Cdc42bpa, Cdk14, Celf3, Celf5, Celsr3, Cend1, Cflar, Chd3, Chd5, Chpt1, Clic6, Clip1, Clk1, Clstn3, Cmip, Cmtm4, Cnr1, Cox8a, Cplx1, Cpne6, Cpne7,
Crym, Cyb561, Dbndd2, Ddx17, Ddx54, Dhcr24, Dlc1, Dock9, Dst, Dtx3, Dusp1, Dusp3, Dusp6, Dync1li2, Dynll1, Dzank1, Efr3a, Efr3b, Egr1, Eif2s3x, Eif4g1, Eif5, Elavl3, Endod1, Eno1b,
Enpp2, Entpd4, Epb41l1, Ephb6, Eps15, Ermn, Etnk1, Etnppl, Etv1, Etv5, Exosc9, Ezr, F5, Fabp5, Fam107a, Fam171b, Fam219a, Fam81a, Fdft1, Fndc4, Fos, Foxp1, Gabra2, Galnt2, Gap43,
Gas6, Gatm, Gfap, Gls, Glul, Csnk2a1-ps3, Atp6-ps, Gm13456, Gm15542, Gm16867, Mtrnr2l7, Gm20683, Entpd4b, Gm29216, Pnma8c, Gm45234, Gm4735, Rps27a-ps3, Gnai1, Gnao1, Gng3, Gnptab, Golga7b, Golm2, Gpr158,
Gpr162, Gpr26, Gprasp1, Gprasp2, Gria4, Grik4, Grk3, Gstm1, Gtpbp2, Habp4, Hapln2, Hba-a1, Hba-a2, Hbb-bs, Hcn1, Hdac11, Hdac5, Hexb, Hmgcs1, Hnrnpa2b1, Hpca, Hpcal4, Hsd17b12, Hsp90aa1, Hsph1,
Htr2c, Ice1, Ide, Idi1, Ids, Igf2, Igfbp2, Il33, Immt, Ints6l, Itpk1, Itpr1, Itprid2, Junb, Kcnc2, Kcnj13, Kcnq2, Khdrbs3, Kif1c, Kif21a, Kif21b, Kif5a, Kl, Klc1, Klc2,
Klhdc7a, Klhl24, Kndc1, Lamp2, Larp1, Lars2, Leng8, Lhfpl4, Lpgat1, Lrrc58, Lsm11, Luzp2, Lynx1, Macf1, Madd, Mafg, Mal2, Man2a2, Map1b, Map2, Map4k2, Map7d1, Map7d2, Mapk10, Mapk8ip1,
Mat2a, Me1, Meis2, Tmt1a, Mfn1, Mfrp, Micall1, Midn, Mink1, Mlec, Mllt11, Mmut, Mobp, Mrpl48, mt-Atp8, mt-Co1, mt-Co2, mt-Co3, mt-Nd1, mt-Nd2, mt-Nd4, mt-Nd4l, mt-Nd5, mt-Nd6, Mt3,
Mtmr4, Mtmr6, Mturn, Myo7a, Nckap1, Ndrg2, Nefl, Nefm, Neurod2, Nfe2l1, Nktr, Nlgn1, Nnt, Nomo1, Npas4, Nptxr, Nr4a1, Nrbp2, Nrip3, Ntrk2, Nus1, Ogt, Osbpl1a, Otud4, Pak1,
Panx2, Pcdha4, Pcp4l1, Pdap1, Pde1a, Pde2a, Pdha1, Peg3, Pfkp, Pgk1, Pgm2l1, Phactr1, Phactr2, Phactr3, Phf24, Pi4ka, Gpi1, Pip4k2a, Pip4k2c, Pip5k1c, Pitpnm1, Pkp4, Plch2, Plin4, Plxnc1,
Pnma2, Ppig, Ppm1e, Ppp1r1b, Ppp1r9b, Ppp2r2b, Prelp, Prkab2, Prkcb, Prlr, Prxl2a, Pten, Ptpn5, Ptprd, Ptprn, Ptprs, R3hdm1, Rab11fip4, Rab15, Rab3a, Rab3c, Rab6a, Rab6b, Rabep1, Rabl6,
Ralgds, Rangap1, Rapgef4, Rasgrp1, Rbm25, Rcan2, Reps2, Rims1, Rnf112, Rnf14, Rnf146, Rnf157, Rnf20, Rreb1, Rsrp1, Rundc3a, Ryr3, S100b, Samd4b, Scd2, Scg5, Schip1, Scn1b, Scn2b, Scoc,
Scube1, Selenop, Selenot, Selenow, Setd2, Setd7, Sf3b1, Sfxn3, Sh3bgrl, Shank1, Slc12a2, Slc12a6, Slc20a1, Slc24a2, Slc35f1, Slc36a1, Slc4a2, Slc4a3, Slc4a5, Slc6a17, Slc6a7, Smim13, Sms, Snap25, Snhg11,
Snrnp70, Snx10, Sostdc1, Sparc, Spock1, Spock2, Spred3, Sptbn2, Sqle, Srebf2, Srgap2, Srrm2, Srrt, Srsf11, Srsf2, Srsf5, Stk25, Stmn2, Stmn3, Stx1a, Sulf1, Sv2b, Sympk, Syngr1, Syngr3,
Synj2, Syp, Syt13, Tagln3, Tax1bp1, Tbc1d9, Tbc1d9b, Tcaf1, Tcf25, Tenm4, Tgoln1, Tia1, Tial1, Timp2, Timp3, Tmem127, Tmem151a, Tmem151b, Tmem178b, Tmem181a, Tmem181b-ps, Tmem72, Tmod2, Tob1, Tob2,
Tpi1, Tpm1, Trank1, Trf, Trim2, Trim37, Trim8, Trio, Trnp1, Trp53inp2, Trpm3, Trps1, Tspan5, Tspoap1, Ttc14, Ttll7, Tub, Tuba4a, Tubb3, Tubb4a, Tubb4b, Tyro3, Ube2b, Ubp1, Ubr3,
Uchl1, Uhmk1, Unc13a, Unc80, Usp31, Vamp2, Vat1l, Vdac1, Wdfy1, Wipf3, Wwc1, Xpo1, Ywhag, Zbtb18, Zdhhc20, Zeb2, Zbtb35, Zfyve27, Zmat2, Zmat3, Zmynd8, Zfp462, Zranb2

Down-regulated or lower (497):
Hlf, Mef2c, Jph4, Grm5, Ncam1, Grm2, Gng7, Tspan2, Mrfap1, Rapgefl1, Rps3a1, Mef2d, Hectd1, Gabrb1, Sdcbp, Rph3a, Mef2a, Rap2a, Nudt3, Klf9, Htt, Elmod1, Cabp7, Pcsk1n, Tnks2,
Rpsa, Brinp1, Anxa11, Tmbim6, Rpl7, Lgi1, Rpl26, Sbf1, Nsf, Rplp0, Itm2c, Plppr2, Ncald, Slc12a5, Nedd4, Crim1, Pnma8a, Syn1, Ube2d3, Iqgap2, Chgb, Rps2-ps10, Syt1, Adcyap1r1, Pcdh1,
Ano3, Rps4x, Slc7a11, Kcnb1, Ehd3, Plxna4, Nrp2, Gm8797, Tspan7, mt-Cytb, Grin2a, Hnrnpu, Atp6v1a, Rtn1, Pcdh20, Mical2, Anapc1, Cacng8, Sptan1, Rhob, Adar, Cyfip2, Phyhip, Gabrb3, Lsamp,
Tmsb4x, C2cd2l, Rack1, Rbfox1, Disp2, Gm6166, Itpka, Arpc1a, Mmd, Qdpr, Prnp, Ap2a1, Negr1, Dkk3, Lypd1, Sipa1l3, Sprn, Cltc, Zfp148, Maged1, Cwc22, Cplx2, Atp5f1b, Fry, Glud1,
Nrp1, Dlgap1, Tpt1, Fbxl16, Gm15500, Eef1a1, Slc7a5, Sgip1, Kpna1, Astn1, Gja1, Ptms, Scg3, Ptk2b, Actb, Chrm3, B4galt6, Strn4, Calm2, Camta2, Dpp6, Zfp365, Rac1, Ddx5, Clstn2,
Elmo2, Dock10, Syne1, Chst2, Napa, Nrxn3, Gpd2, Mbnl2, Islr2, Chst1, Atp1a2, Tomm20, Hectd4, Huwe1, AI593442, Zmiz1, Pds5b, Gprc5b, Grin2b, Ddx3y, Rps6, Ppp1r9a, Ndn, Arf1, Ptgds,
Chrm1, Lrrc17, Eef2, Prox1, Cnbp, Gapdh, Rplp1, Atxn10, Eef1g, Mmp17, Scn8a, Pfn2, Zbtb20, Nopchap1, Atp6v0e2, Bltp1, Fbxw11, Calm1, Cx3cl1, Pja2, Neurl1a, Rbbp7, Ryr2, Tnr, Pabpc1,
Abhd12, G3bp2, Lct, Rbm3, Purb, Map1a, Hnrnpa0, Dcaf7, Ndfip1, Aldoa, Sncb, Aqp4, Doc2b, Galnt16, Ptprn2, Lrp1, Kif1a, Pter, Ywhah, Atrn, Rps10, Rasgrf1, Ctnnb1, Tmem132b, Rps19,
Dlg3, Atp2b2, Mras, Ap2a2, Cacna1e, Ngef, mt-Nd3, Rpl3, Mapk1, Vsnl1, Prkcg, Ckap5, Pde1b, Plpp3, Syt7, Lin7c, Herc2, Cdc42se2, Atp1b2, Pcdh17, Ntrk3, Atp5f1a, Epha4, C1ql2, Atp2b1,
Sec14l1, Slc38a6, Pcbp2, Pygb, Wscd1, Celf1, Prepl, Atn1, Crtc1, Nbea, Uba1, Vps26b, Omg, Glg1, Mdh1, Sort1, Chd4, Eno1, Rpl7a, Sez6l2, St6galnac5, Tef, Prrc2a, Ipo5, Trp53i11,
Gabra5, Ets2, Gria1, Bsn, Tanc2, Rpl13, Nell2, Vstm2a, Btbd9, Galnt17, Sparcl1, Gaa, Gnb1, Sema5a, Nsg2, Gucy1b1, GM20388, Adgrb2, Orai2, Ptn, Epha7, Wfs1, Dclk1, Kalrn, Gdi2,
Psd, Diras2, Rpl4, Usp22, Atp8a1, Cdc42, Pcdhgc3, Tiam1, Ncs1, Thsd7a, mt-Atp6, Cdipt, Npy2r, Cnp, Rasgrf2, Dnm1, Pnma8b, Myo6, Herc1, Abr, Gprin1, Nisch, Net1, Ccdc85a, Ppp3ca,
Fasn, Cadm2, Prpf8, Camk2n1, Prkacb, Abi2, Ppp2r1a, Tppp, Nedd4l, Clu, Actg1, Enc1, Prdx6, Gnb2, Slit1, Mast3, Lzts3, Bzw1, Atxn7l3b, Dsp, Tanc1, Ncor2, Khdrbs1, Atp2a2, Camk2a,
Actr2, C1qtnf4, Nt5dc3, H2az1, Gabra1, Apoe, Arpc2, Eif4g2, Atp6v0a1, Sphkap, Dnajc5, Camk1d, Hspa12a, Kbtbd11, Scn3b, Calm3, Fkbp1a, Dock3, Synpr, Sema7a, Fam131a, Sez6l, Mtpn, Arf3, Gm4202,
Slc2a13, Bcl6, Ppp1cb, Hnrnpul2, Bhlhe40, Adcy1, Hcfc1, Thra, Arhgap20, Eid1, Nucleolin, Pkia, Slc1a3, Chn1, Psap, Tsc22d1, Matr3, Tuba1b, Mfn2, Lrrtm4, Lyst, Rpl9, Sqstm1, C1ql3, Vcp,
Klf13, Camk2b, Agap2, Hnrnpk, Pclo, Nptn, Ddn, Rfx3, Plp1, Nr3c2, Nmt1, Lratd1, Copg1, Prrt2, Smad3, Atp1a3, Gpm6a, Usp34, Rps9, Map2k1, Sv2a, Gpm6b, Bmpr2, Ash1l, Pkm,
Marcks, Cpe, Stxbp6, Slc1a2, Sptb, Ndrg3, Fth1, Ubc, Tspyl4, Ptprz1, Atp6v0c, Wasf1, Cds2, Serbp1, Ubr4, Map4, Marcksl1, Dapk1, Ank, Btbd3, Cs, Ppp1r16b, Lmo3, Rbfox3, Slc4a4,
Dync1h1, Jun, Ncdn, Camkk1, Nptx1, Pgbd5, Sirpa, Chd9, Plppr4, Cox7c, Olfm1, Pcsk2, Add2, Lrrn1, Bok, Grin1, Kcnd2, Slc8a2, Atp1a1, Igfbp4, Ank3, Gng2, Frrs1l, Slc25a4, Atp6ap1,
Fam163b, Noct, Kif5c, Eef1a2, Dlg4, Slc7a14, Pcp4, Bcl11b, Nrgn, Pitpnm2, Mbp, Nrxn1, Igfbp5, Cdip1, Mgll, Aplp1, Aplp2, Fto, Snrpn, Hnrnpa3, Ckb, Prrc2b, Ubb, Mrtfb, Kcnq3,
Akap11, Phyhipl, Cspg5, Mycbp2, Scamp5, Sorl1, Aars1, Actr3, Ppp3r1, Wbp2, Bex2, Prkce, Fgf13, Asns, Kcnab2, Eif4h, Prickle2, Gabrg2, Zwint, Synj1, Iqsec2, Dagla
